# CPC017 ASC 24H-endecaphyllin x-10.0

Organism: Homo sapiens
Source: Enrichr library LINCS L1000 Chem Pert
Set type: genes differentially expressed after treatment with a drug or compound
Resource: https://clue.io/

Up-regulated or higher (37):
ACAA2, ADCY9, ARMC8, ATP5MJ, BAD, BCL6, BNIP3, CASP2, CDC16, CNIH1, CTSE, CUL4B, CUL5, DDX4, DNAI2, DNASE1L1, DTNA, EYA2, FAM149B1, GPLD1, HAVCR1, HTR5A, IQSEC3, IRF1, LAGE3,
LSR, MAP2K2, MEIS3P1, MT1G, MTMR7, NBR1, NCR3, NENF, NRTN, PDE4DIP, SPDL1, WASF3

Down-regulated or lower (46):
CDKN2D H2BC4 ASGR2 EHD1 ATP2A3 GNL3L ATXN1 ZSCAN18 ZNF862 ZNF821 MAP3K4 HLF CIB2 CYP2A7 DHX9 OPRD1 BLOC1S1 NR3C1 LEPR NR3C2 ZNF91 FAM135A ART3 AGL HADHA
CYTH1 APEH GPATCH8 CNNM3 CHRNB1 GAR1 GHR AKT1 ZNF83 KPNA2 TIMCC CDADC1 GPR37 ADCY2 BLNK GABRA4 RGS10 GOLPH3L DIAPH1 GGCX ZSCAN2
